LJP006 HS578T 3H-CGP-60474-0.12
Homo sapiens, Enrichr library LINCS L1000 Chem Pert

Set type: genes differentially expressed after treatment with a drug or compound
Resource: https://clue.io/

Up-regulated or higher (46):
- ABAT (4-aminobutyrate aminotransferase)
- ADIRF (adipogenesis regulatory factor)
- ADRB2 (adrenoceptor beta 2)
- AKR1C1 (aldo-keto reductase family 1 member C1)
- ALCAM (activated leukocyte cell adhesion molecule)
- ALOX5 (arachidonate 5-lipoxygenase)
- ARL3 (ARF like GTPase 3)
- CAV2 (caveolin 2)
- CBS (cystathionine beta-synthase)
- CERS6 (ceramide synthase 6)
- CFB (complement factor B)
- CFH (complement factor H)
- COL4A5 (collagen type IV alpha 5 chain)
- COL6A3 (collagen type VI alpha 3 chain)
- COL9A3 (collagen type IX alpha 3 chain)
- COMP (cartilage oligomeric matrix protein)
- EPHB2 (EPH receptor B2)
- FOXF1 (forkhead box F1)
- GOLGA8B (golgin A8 family member B)
- GPX3 (glutathione peroxidase 3)
- HLA-DPB1 (major histocompatibility complex, class II, DP beta 1)
- HLA-DQA1 (major histocompatibility complex, class II, DQ alpha 1)
- IFITM1 (interferon induced transmembrane protein 1)
- ISG15 (ISG15 ubiquitin like modifier)
- ITGAV (integrin subunit alpha V)
- ITM2C (integral membrane protein 2C)
- MAOA (monoamine oxidase A)
- MXRA5 (matrix remodeling associated 5)
- NEBL (nebulette)
- NMU (neuromedin U)
- PAPSS1 (3'-phosphoadenosine 5'-phosphosulfate synthase 1)
- POSTN (periostin)
- PRKAR2B (protein kinase cAMP-dependent type II regulatory subunit beta)
- PRKCB (protein kinase C beta)
- PTGS1 (prostaglandin-endoperoxide synthase 1)
- PXMP2 (peroxisomal membrane protein 2)
- SCNN1A (sodium channel epithelial 1 subunit alpha)
- SEPTIN10 (septin 10)
- SLC1A1 (solute carrier family 1 member 1)
- SLC26A2 (solute carrier family 26 member 2)
- SLC39A8 (solute carrier family 39 member 8)
- SOCS2 (suppressor of cytokine signaling 2)
- STEAP1 (STEAP family member 1)
- TSPAN13 (tetraspanin 13)
- VWA5A (von Willebrand factor A domain containing 5A)
- XIST (X inactive specific transcript)

Down-regulated or lower (107):
ADM, ADO, AKAP1, ARF6, ARL4A, ARL4C, ASXL2, ATXN7, AURKA, BAMBI, BTG1, CCN1, CCN3, CCNE2, CCNF, CCNL1, CDC25A, CDCA4, CDKN2AIP, CEBPB, CHIC2, CXCL8, DDIT4, DEPP1, DLC1,
DNAJB1, DUSP6, EDN1, ELF1, FASTKD5, FGF9, FOSL1, GABRP, GADD45A, GADD45B, GATA2, GDF15, GEM, GNAS, HES1, HMOX1, HOXA10, HOXA5, IER2, IER3, IER5, INSIG1, JMJD6, JUN, JUNB,
JUND, KANSL2, KAT6A, KAZN, KBTBD2, KLF10, KLF11, KLF4, LDLR, LOC388796, MAFF, MAP2K3, MAT2A, MCL1, MED17, MYC, NFIL3, NFKBIA, NGDN, NRIP1, NXT1, PLK2, PPP1R15A, PROM1, PTGER4,
RBM15, RHOB, RLF, RND3, S100A8, SAP30, SCGB1D2, SCGB2A1, SERTAD2, SGK1, SLC30A1, SLC38A2, SLC6A14, SMAD7, SOX9, SPHK1, SPRY2, TBX3, TFAP2C, TGFBR3, TGIF1, TIPARP, TMEM11, TNFAIP3, TOB1,
TOB2, TSC22D2, WDR82, WEE1, XBP1, ZFP36L1, ZFP36L2
